Organism: Homo sapiens
Source: Harmonizome dataset LINCS L1000 CMAP CRISPR Knockout Consensus Signatures
Set type: gene perturbation
Association: gene-gene associations by differential expression of gene A following perturbation of gene B
Measurement: gene expression by L1000 assay

Increased expression (248):
S100P, ATF3, H2AC6, LTF, S100A9, H1-2, PCNA, TNNT1, SAT1, MSMB, S100A8, H2BC5, HSPB8, CDKN1A, FTH1, GLUL, HSPA1A, CAMK2N1, IRS2, UBE2L6, S100A12, CA2, TSC22D1, GPX3, SIK1,
RAI14, CD9, RPS4Y1, BMP2, FOSL2, CXCL3, CLDN10, LCN2, EGR1, IFI27, RAB13, IFI6, MME, PSAP, CSTA, AKAP12, IVNS1ABP, RRAGD, HSPB1, MBOAT7, H2BC9, DNTT, TSPAN1, EFNA1, IFITM1,
EPCAM, CXCL1, SDC4, PSMB9, STOM, GABARAPL1, TRIP6, EIF5A, SLC31A2, PTP4A1, POLR1D, BAMBI, CA12, TGIF1, PLPP3, MPO, ISG20, DUSP5, RGS10, INHBA, MAP1LC3B, IFI16, H2AC8, GREM1, GPNMB,
MT1X, KLK11, GRB7, PMAIP1, BUD31, CITED2, HSPA6, MT1H, TFDP2, SERPING1, MAGEA3, CD55, FXYD3, HBEGF, STK24, ADM, MT1G, CLDN7, ABHD5, HSPH1, CXCL8, ASNS, DDIT3, C1orf54, SERPINB2,
CXCL13, BCL2A1, ENPP2, MT1HL1, PFKFB3, EVI2A, IFT20, CRYAB, TACSTD2, DRAM1, GAB2, H2AC25, JUP, NDRG1, DDR2, NMD3, MAL, GPRC5A, ITM2C, C5AR1, CSRP2, CFD, MYOF, YBX3, FXYD2,
IGLL1, MT2A, MVP, ETHE1, KCNJ15, DEFB1, MYB, SOD2, RGCC, FYB1, CLEC11A, TAP1, TSC22D3, BEX4, GALC, DERA, OGA, RYBP, RALA, IL1B, IL1RN, BLVRB, UPP1, BTG1, CASP10,
OPHN1, GADD45B, SLC22A4, TIMM9, RNF19B, ELF3, ADA, EMX2, ENTPD1, AREG, LSM5, TMEM176B, TMEM140, TST, HTATIP2, NT5C2, GSTO1, RAB25, TXN, DEFA4, KLHL24, TPD52L1, AQP1, RIN2, NFIL3,
ZNF467, CYP1B1, SLC24A3, KDM5D, IFIT3, KLK10, H2BC12, MRPL57, ACKR3, CEACAM8, PALM, ESRP1, IL6, YPEL5, ERP44, POU2AF1, SLC14A1, BAG3, CCL20, MZB1, NIBAN1, CD58, MAGEB2, TRAF3IP2, GM2A,
RBM47, NR4A3, MITF, RCBTB2, TRIB3, TNIP1, GNA13, PPP1R15A, CD52, IL15, BBLN, PLAUR, KCNJ16, PTEN, CKS1B, MS4A3, VEGFA, CRISP3, H2AC14, CDK18, CGGBP1, STX3, IRF1, SERPINB1, CXCL5,
MPHOSPH8, SMOX, PTGS2, NPC1, ORC1, NPTXR, ETS1, MRPL18, STK17B, ATOX1, MXI1, GPX1, TNFSF10, ST18, LY96, MUC5B, MMP8, EIF2S3, SNRPD2, ANXA3, STC2, CFB, TMBIM1

Decreased expression (250):
STK10 CXCL14 TXNDC9 TMEM45A GPC3 DLK1 ALB TGFBR3 GOLGA8A CADM1 FABP1 HPGD APOA1 DEGS1 SFRP4 SPINK1 COMP TM4SF1 TARDBP PLS3 SRPX APOB SCG5 UGT2B17 PDGFD
GLS SPEN BEX3 LAPTM4B XIC GSTA4 ADGRL2 TUBB2B ACSL5 MARCKS NOTCH2NLA ARID4A TIMP3 PDGFRA ENPP1 CDC7 SLC38A1 PEG10 NUCKS1 LONP2 HNRNPD FRZB LAMP5 DPYSL3 GSTA1
CBS SEMA3C GOLGA8H NSF SQLE CAMKK2 MATN2 NRN1 LOC283683 C7 CPE ADGRG6 PLA2G2A PPP2R1B BCHE HAUS2 APOA2 SGCE SIRT3 FAM3C TDO2 UBE4A ABCB1 UGT2B28 FCGBP
COL6A1 SERPINE2 RHOBTB3 YTHDF1 SRPRA ADARB1 LRRC17 NBPF10 FRY MPPED2 XYLT1 DPYD CLCA1 ICMT SELENOP ADORA2B ADH1B SLC35E2B SLC25A13 TMEM255A NR2F1 SEC23A COL9A2 AGPAT5 ZW10
FAM120A PTGER4 EIF4G1 OXA1L ZBTB20 PPP2R5E SPTSSA TSPYL5 SLC75A1 NDNF AKR1B10 C2CD5 ATP11B PPIC MGP EMP2 COL6A3 UGT2B15 MGAT2 NOTCH2 SERPINA7 SLC20A1 YTHDC2 PLSCR4 ZNF160
DHX15 PRMT3 DHRS2 SPAG16 VCL COL9A3 C4BPB BRD2 ANGEL2 APOC3 POGLUT2 THBS4 CX3CR1 CD302 NEDD4 HSD17B2 AHSG PYGL ADO PDGFRL MMP2 PANK3 APOH TOX3 ITIH2
TMX1 PTGIS MYBL1 PRR11 SMC1A NID1 SETBP1 CD320 KIF20A MOXD1 SPINK4 SRM G3BP2 PHTF2 PRKCZ GSPT2 PLIN4 ITGBL1 MPHOSPH9 CNN3 FKBP10 PLXNC1 TRA2B KIF18B LRRC40
METTL17 C9 RECK IGFBP1 HERC2 NAA40 PBX3 TPD52 MAGT1 PWP1 RERE ZIC1 S100A2 LIPG EIF4G2 UBE4B DEFA5 PTDSS1 SFRP1 TUBG1 PXDN NAP1L4 PCYOX1L DCLK1 UGDH
PMM2 PIGG GPM6B HNRNPA3 GCG EMC9 KCNN2 MBL2 GAS1 MAEA NFIC SFTPB MYO5C SPRED2 LGR4 USP7 COPS7A SERPINA3 CASD1 SFPQ CPVL MPZL2 TMED7 TNC ZNF721
CCDC47 SPINK2 FAF2 LMNB2 NAA15 C1RL SLC39A6 TMEM165 TMEM131 ANP32A HDAC1 IQGAP2 RUFY3 LARS1 SLIT2 SON SRRM2 NETO2 PRRC2C PRKD3 DCN TMEM109 TTR SEC24D COL6A2

Set: GLO1
glyoxalase I. The enzyme encoded by this gene is responsible for the catalysis and formation of S-lactoyl-glutathione from methylglyoxal condensation and reduced glutatione. Glyoxalase I is linked to HLA and is localized to 6p21.3-p21.1, between HLA and the centromere. [provided by RefSeq, Jul 2008] (NCBI Entrez Gene Database, 2739)
Link: https://ncbi.nlm.nih.gov/gene/2739
